PX-12
Homo sapiens, Harmonizome dataset DeepCoverMOA Drug Mechanisms of Action

Link: https://pubchem.ncbi.nlm.nih.gov/compound/219104
Set type: drug perturbation
Association: gene-small molecule associations by differential expression of gene following small molecule perturbation
Measurement: protein expression by mass spectrometry

High expression (100):
HBB CPA4 SMTN JUN NAP1L1 SERPINE1 TP53 KIF20A NCKAP1L F5 GJB3 FHIT TACC3 INCENP HAL ANLN ATF3 FOSL1 GPR161 LAMC3 AURKA CDCA3 SEMA7A IGFBP6 CLN3
AEN NPDC1 RND3 PARP8 VTN TROAP UBE2S PEX2 HSPA8 GSTA1 IGFBP2 DNPH1 CDCA8 DHRS2 CPN1 LAMA1 BAG3 CLU TNFRSF10D HRH1 TNFRSF12A F8 GTSE1 QSOX1 NR1D2
IGFBP3 SGO2 ZNRF1 BIRC5 PRR11 RNASE4 SERPINB8 MYH13 CCNB1 LAMB3 MAGEA12 CCN2 CCN1 CDT1 SH2B3 MAFF IGFBP5 RAD54L FUNDC1 F3 C1QTNF3 LAMC2 ITM2B SELENOK XRCC5
GAS2L3 MCPH1 ZGRF1 TNNI3 FN1 FSTL1 ZNF224 CENPE RBM48 SH3BP5 EPB41L5 TMEM59 TPX2 CDC6 PSMC1 PPP1R15A KIF23 ZFP36L1 KIFC1 CPTP NRXN3 SERAC1 PHLDA3 CNTLN ARHGAP19

Low expression (100):
TMEM39B MAPKBP1 ZNF623 DCUN1D4 H3C1 MIEF1 ZNF37A NMU MT1X ZNF16 NFE2L3 HYLS1 FHIP1A UBE2E2 ABHD2 ACSL6 GTF2IRD1 EPB41L1 NIPA1 FAT4 ZKSCAN2 PEG10 TCTN2 ZNF101 SPICE1
H2AC21 SEMA6B TTC39A KRT222 PRDM16 PAXIP1 EHF VDR BOLA1 POLE4 B2M BLTP1 IRF2 LTBP1 SEMA4D PCLO ZNF672 CIAO2B LRFN3 SLC22A23 SP100 PPP1R13B NDRG2 PHC1 RGN
PDCD4 VEZF1 CCDC91 ALKBH7 RTL8C TRAPPC6A ADAM19 PPARD HPCAL4 FAM117B GEMIN7 CYP24A1 GLG1 DENND3 RCAN1 KMT2E DERPC PHF1 CNTROB MOCS2 HDAC1 SORL1 SNX8 ATP5F1D TRAF5
FKTN MSX1 MYPOP DEDD ZCCHC17 CREG1 ABHD13 FKBP1A RASSF2 HGH1 NME6 ANKRD13D HOXA10 CDK8 AXIN1 OSBPL1A PITX2 TRIR TNS2 SLC25A28 BSDC1 SLC25A39 ATF7 COA5 MYH15
